Organism: Homo sapiens
Source: Harmonizome dataset LINCS L1000 CMAP CRISPR Knockout Consensus Signatures
Set type: gene perturbation
Association: gene-gene associations by differential expression of gene A following perturbation of gene B
Measurement: gene expression by L1000 assay

Increased expression (250):
CHAC1, TNFAIP3, TLR4, KLHL24, CALB1, SAT1, AREG, SERPINB2, ATF3, RNF167, IFI27, MAP7, DHRS2, CXCL1, CXCL8, GLUL, XIC, FAIM, METRN, ANXA1, S100P, RRAGD, CNTN1, SLC12A2, ALCAM,
IFI6, SLC2A5, ACKR3, HSPA2, ERAP2, HS2ST1, LCN2, KLK10, HSPH1, GRAMD2B, CNR1, COG7, EREG, RARRES1, DKK1, ZNF165, TNNT1, RIPK2, SLC31A2, IL6ST, CAMK2N1, HECA, CXCL5, ELF1, HOMER3,
STXBP2, MAFF, CLDN7, PTBP3, CXCL3, MAP1LC3B, S100A8, PPP1R15A, ADM, F2RL1, TPD52L1, HMOX1, CARMIL1, LY96, STC2, HILPDA, NRCAM, TPBG, EIF2S3, CYFIP1, YPEL5, MMP12, IFNGR1, FOSL2, COQ8A,
BIK, EVI2A, BTF3P11, ZNF586, HIVEP2, UPP1, TCIM, GPR37, MERTK, IER5, CXCL2, S100A9, IGFBP2, IL1R1, CDKN1A, ARHGAP29, FEM1C, ASAP2, KLK6, DST, MEG3, MMP19, HSPB1, KHDRBS3, S100A10,
RAB11FIP1, PTHLH, DNAJB9, ABLIM1, NPAS2, TACSTD2, SRPX2, PLIN2, TSPAN5, H2AC8, SH3YL1, SPRR3, UBE2L6, DDIT3, CPD, GARS1, RCAN1, CNOT4, JUNB, ZNF91, PTK2, REG3A, GSDME, HTR2B, AMACR,
MYO1B, IRS2, ADAMTS1, RAD23B, MAN1A1, SLC7A11, DRC9, HSPA6, PLPPR4, EIF5A, CEBPG, TARS1, IFITM1, PENK, PTP4A1, PELI2, LZTS3, PLOD2, UBFD1, ANXA3, EIF5, HSPA1A, CFB, SULF1, RTN2,
RELB, CXCL6, BCAT1, FRMD4B, ISG20, PHYH, MCTP1, PPM1H, CDCP1, GUCY2C, TSPAN12, MT1F, PFKFB3, LARP6, RAPGEF5, F13A1, ASS1, PLIN3, BCL2A1, SLC39A4, SCD, CEBPB, SLN, TMEM176B, SST,
CEMIP, FKBP5, BAMBI, RNASET2, STXBP6, GRB7, FNBP1L, EFHD1, ZNF395, SPATS2L, PTPRD, TM6SF1, LSM5, LIMK2, RGS10, CGGBP1, CITED2, DDR2, CSTA, REG1A, ICA1, BID, AIF1, TSPYL5, IL1A,
IQCK, TMEM100, ERP44, INHBA, SMURF2, GAB2, HTRA1, NDRG1, FOSB, KANK1, SCG5, ABHD5, DRAM1, DCTN5, TICAM1, TRIM16, TNFAIP1, DIO2, AOC1, SGPP1, TAC1, GPX1, YAP1, CDR2, RND3,
DNAJC6, MMD, ADAMTS5, ADPRM, ZBTB10, GATA6, LMO2, PMAIP1, TBC1D15, SLC2A10, CERT1, MS4A4A, GATM, COBL, ECM1, GBP2, JPT2, SNAPC1, SEPTIN4, IL1RN, NMRK1, ARHGAP26, FHL1, TRH, SHOC2

Decreased expression (249):
RPS4Y1, NFATC3, JCHAIN, CXCL14, SSBP2, MAT2A, EIF1AY, CCL19, NVL, HPGD, KDM5D, DNAJA3, SLIT2, TMSB15A, COPS7A, CHI3L1, BEX1, RXRA, TUBB6, DEGS1, COL4A3, ADGRG2, ARNT2, FGFR1, CYP4B1,
FRZB, CDC20, DPYSL3, ID1, CHRDL1, CD40, KIF18B, UCHL1, TMEM255A, GAS1, PSIP1, ALB, SH3BGRL, DCXR, MIA, SERPINB9, KIF20A, XPO7, TPSAB1, HLA-DPA1, MAMLD1, PON3, KRT1, SPINK5, MARCKSL1,
CXCL12, MMP2, KANK2, OGFOD3, ANOS1, LDOC1, CCN2, SERPINF1, PEG10, GSPT2, HLA-DQB2, CALML5, PER3, CDKN2C, TCF4, GSTA4, TIMP3, RARRES2, SDC1, ACAD8, ABCD3, ADH1B, CHKB, SCGB1A1, HCRT,
LY6E, PCSK1N, EPAS1, IMPA2, GNAO1, CYFIP2, PCMTD2, CALML3, CCL5, BCHE, FASN, HLA-DQA1, SERPINB4, TSPAN13, NES, SKIC2, ESR1, PCCB, ADAMTSL3, SPRED2, CP, ERBB3, RAPSN, CD9, SCNN1A,
NMU, NSD2, GNMT, DLGAP5, AUH, NAP1L4, HMBS, DCLK1, FGG, KRT15, KCNN2, SFRP1, ABCC4, PHC1, PTPRZ1, PRMT3, AKR1B10, A2M, PXMP2, STEAP3, AKR7A2, IPO9, PIMREG, P4HB, SCUBE2,
SERPINB3, DCHS1, SLC19A1, MLPH, APOH, TUBB2B, SLC23A2, ADO, PRDX2, CNPY3, CXCL9, TNC, VAMP1, CTBP1, CCNB2, HOXA5, NXN, ANGEL2, PXDN, HLA-DMB, WDR7, APOA2, FHOD3, CYB5A, MX2,
CD177, HNRNPA3, PLAT, UBL4A, PPP3CA, PTGDS, IL27RA, PAFAH1B1, MAGED1, SERPINF2, TRMT5, NOVA1, TMC6, BPHL, INAVA, CEACAM7, TNS1, SELENBP1, CPOX, PRMT2, PCGF2, NANOG, SEPTIN2, MZB1, PLEKHA5,
HMGN2, CCR7, RPL10, REEP1, COL6A2, KAT2B, TACC3, NID1, SLC39A6, GLS, IDH1, COCH, CENPX, SPOCK2, ORC1, CROCCP2, COL18A1, EPHX2, LORICRIN, SIRT3, DTYMK, PHLDA2, APLP2, SOX10, C2orf68,
CTSE, ZCCHC24, CCDC28B, LAMA4, ORM1, SFTPA2, PFKL, DENND1B, ZBTB20, KRT2, RAB38, PAFAH1B3, MOXD1, SLC6A8, MATN2, S100A4, AKT1, MXRA8, SOX11, FLNA, PRKY, UBE2G2, CHMP6, CIT, DMAC2L,
AQP8, PMF1, PDGFRL, FMO5, POLR2L, SETBP1, NQO2, POLR3G, CD48, TGFBR3, NPLOC4, MYH10, ADIPOR2, CDCA3, SLC2A4RG, CENPF, GZMB, NTS, HSD17B2, STK26, ICMT, ETFB, MPZ, NGFR

Gene set: CBX4
chromobox homolog 4.  (NCBI Entrez Gene Database, 8535)
Link: https://ncbi.nlm.nih.gov/gene/8535
